# BCL11A (DataSet_01_09)

Organism: Homo sapiens
Source: KnockTF
Method: differential expression after knockdown or knockout of a transcription factor or cofactor; direction is not given

Most changed genes, in the source's order (500):
TWIST2, MCOLN3, TIMP4, HRCT1, NAPSA, VWC2, EHF, IL26, CELA3B, CAV3, RAX2, SAXO2, MOGAT3, KIF2B, TBX22, RHOV, ACTRT2, LEP, PRPF40B, KRTAP3-1, VNN2, TBX4, ACOX2, POTEKP, LMOD2,
ACTL7B, SUN3, SRL, TREM2, PPP1R2C, CBR3, NHERF2, GATA5, MEPE, SLC5A2, CFAP299, CDKN2A-AS1, FOXB1, IL27, IYD, TFF2, CFAP184, CYP1A1, TMEM270, H3C8, NOP53, CALB1, HPSE2, RLN3, CCDC141,
TTC16, SMTNL2, SOST, TGM5, HLA-DQA1, DLGAP3, FAP, SCN4A, AGRP, CPA5, MIR194-2, EYA1, WNT8B, PLK2, JAML, DOC2B, ALX3, LINC02880, CCDC60, RIPPLY1, DLEU7, TINAGL1, CHN1, MYRF-AS1, DNAAF8,
ZG16, TNNT1, GPAT3, CCDC27, GRIK4, SCRN1, SYN3, DKK4, HGFAC, HSD17B3, VSTM1, INHBE, PAEP, CTF1, MAMDC2, SLC5A8, DLX3, OLFML2A, SPOCD1, S100A7, KL, PMFBP1, PALM3, USHBP1, SNAI2,
ALPP, INPP5J, PLIN1, CHSY3, PRR16, LOC145845, TMEM158, CETP, PLPPR3, PXDNL, RBP4, TTPA, IL40, KHDC1, CAGE1, ADARB2, CLECL1, HTR5A, NDP, MIR10A, CCIN, IL22RA2, SSTR5, ZNF835, MAS1L,
MMP17, AFAP1, CALHM3, BRME1, KCNS3, LY6G6E, IL2, DUSP26, BCAR4, DKFZp434J0226, RP1L1, IGDCC4, IMPA2, OR11A1, ZNF423, CREB3L3, HYDIN, CD247, PSD2, AVP, ACER1, CYP4F8, MS4A14, RBM34, LOC100133461,
CFAP57, SCGN, ANKRD30A, SALL2, UBASH3A, CDH5, KIF17, ALDH8A1, SPTBN5, BSN, ZNF732, DUOXA2, C1QTNF4, GLI1, C19orf18, NKX3-2, NACAD, ISL1, EPOP, SLC5A6, OIT3, RND1, POU5F1P4, CD8A, CDK5R2,
IL33, EN1, OR6W1P, ANKRD34A, PIWIL4, MMP13, SH3GL1P1, SNORD114-3, TPRG1, NKX2-2, BOK, RNF212, SSPOP, TMEM163, MORN5, SPACA1, IGSF11, FLJ13224, C5orf46, DMRTA1, KCND2, HYAL4, ZSWIM4, CXCL13, ZSWIM2,
DYNLT5, CA1, DRD4, LGMN, RAI14, SLC2A3, CRISPLD1, UGT2B17, CGREF1, MPPED2, DLK2, CD33, DDX25, NRK, INTS4P1, MMP20, KISS1, OR1D5, FAM167A-AS1, FSTL5, FERD3L, WNT9B, LOC93432, GAS2, FBXL22,
ZNF497, IL19, CHST6, MAP1LC3C, DEFB129, ROBO3, HS3ST6, PEG3-AS1, KCNK4, UCN, CAPN12, OR51B4, GPR25, LILRA3, BEST2, C12orf75, ANO3, CPB2, RBP3, SCARA5, AMBN, KCNE2, LENEP, C17orf67, TBX19,
FOXL2, PCDHA2, CTTNBP2, SUSD2, FLJ16779, C11orf96, KCNK16, NUDT9P1, NDST3, C3orf36, CEACAM8, FSD1, RAB17, GAL3ST1, RRN3P2, KLRB1, LOC154761, TSSK3, CAPN11, ZNF414, ODAD1, LRRN1, ADAMTS19, BDKRB2, NEUROG1,
KRT73, PLEKHG3, TMEM154, HS3ST5, CSF2, TNFSF18, SPATA21, GOLGA7B, ZFP57, RIN2, FFAR2, IL20, PRDM12, C2orf80, RAB33A, FBXO39, GPR171, ATP4A, KCND1, CYB5R2, EXTL1, BIRC7, KRT19, IL10, L1CAM,
SLC17A6, EVI2B, ANG, AZGP1P1, TMEM150C, TGFB1I1, RERG, MEP1A, RTKN, CCDC122, TRIML1, OR2C3, CD207, LYPD5, CCDC110, ACOT6, ZDHHC1, H1-1, ZNF528, TMEM179, ABCG5, NRTN, FSCB, TIGD6, TLR10,
PDCD1, LIN28A, TMPRSS6, KRTAP4-11, PPEF1, HGC6.3, CACNG1, SNX31, CALCB, LOC253573, RSPO3, C5AR1, SORCS3, DNAH8, AGXT2, CHD5, CSMD3, EBI3, GBX2, LOC284023, DSC1, DMRTC2, PLA2G1B, PLPPR5, TLX2,
C2CD4B, NLRP11, CABP2, KRTAP4-12, LARGE1, BCO1, SYP, KRT80, C1R, FBXW4P1, BTBD17, EMILIN1, CILP, ANGPT4, SMCP, H1-0, PNMA8B, IGFBP2, ZG16B, NBPF4, MPO, KRT15, TMEM191A, MMP3, PLEKHO1,
CACNA1F, CIMIP2B, LINC02915, GSTT2, GGT1, EEF2KMT, SORCS2, C11orf16, RPS8, RBPMS2, CALY, KLK11, OR2W1, TMEM268, CDX1, LTA, LCK, GALR2, TSPAN8, LOC148696, INSC, SERPINE2, PRELID3A, PRKCE, FAM106A,
LOC652276, RNF112, GP9, MFAP4, CD14, IP6K3, DRD1, RASAL1, NLRP6, ENO2, TNNC2, CABCOCO1, FCRL4, CTCFL, DEFB122, CACNG3, HCG27, LOC1720, NOXO1, PHOX2A, PRG3, TIE1, CXCR1, GPR158, PTX3,
DOCK3, FABP4, HES4, FEV, CFAP418, CCL23, CSDC2, ADGRB1, GXYLT2, DNAJC28, PPARGC1A, WFDC5, CCR8, FAM99B, PLEKHF1, CYP2A7, MS4A6E, TMEM184A, PTPRT, FBLN2, DCAF12L2, OLFM4, SCN10A, POU1F1, MIR34A,
FABP6, ZNF516, NOX3, LINC02860, KLRC3, TEKT3, HIPK4, GML, DNER, DNAI3, PIK3C2B, LRRC10B, KLF10, APCDD1, CSNK1A1P1, COL6A3, SLC17A2, JCHAIN, HTR3C, C3orf62, CEP97, CLDN17, RAPGEFL1, MINAR1, COL4A2,
PROP1, SLC22A4, ALDH1L2, TH, MAP3K8, PRR15L, CCL20, DAPL1, ZNF792, PRDM9, METRNL, ISLR, PDZD4, CRYGN, CFHR2, CLTRN, ITIH5, ECM2, GBP3, TMEM151A, OR7A17, MXD3, TMEM196, RAPSN, FBLN7
